# BRD-K53414658_tivozanib_A549_24_h_10_um

Organism: Homo sapiens
Source: Harmonizome dataset LINCS L1000 CMAP Signatures of Differentially Expressed Genes for Small Molecules
Set type: small molecule perturbation
Association: gene-small molecule associations by differential expression of gene following small molecule perturbation
Measurement: gene expression by L1000 assay

Increased expression (15):
C1QB 1060P11.3 HOOK2 GADD45B MINDY1 ACAT2 CA2 GPX3 IGLV2-23 BEX1 FCGBP CRYAB HLA-DQB1 CES1 NXN

Decreased expression (7):
CXCL5, HOXC6, ANXA1, KYNU, S100P, HBB, CXCL8
